LJP006 PC3 24H-JW-7-24-1-10
Homo sapiens, Enrichr library LINCS L1000 Chem Pert

Set type: genes differentially expressed after treatment with a drug or compound
Resource: https://clue.io/

Up-regulated or higher (140):
ATF4, AGR2, MX2, SNHG32, SLC5A3, PIK3IP1, PIK3C2B, FXYD3, CEACAM6, NEAT1, HACD1, NUPR1, CLIC5, PPL, NEU1, SGK1, ERBB3, SERPINF1, THBD, RND3, CTSA, TFPI2, DOCK9, ITIH5, IFITM1,
CDKN2A, TNFRSF10B, CXCL2, NOP53, TPP1, NT5E, HPGD, XIST, AMIGO2, GPX3, ABCG1, HMGA2, EPAS1, KRT19, MAF, CDIPT, GPX4, SMAD3, TSPAN13, TNFRSF21, SELE, KCNJ15, H2BC5, DUSP4, EFNA1,
TIMP3, ETV1, IFI27, INHBB, AHNAK2, MET, ABCC3, NR4A2, TSC22D1, ST6GALNAC2, HBEGF, CD55, ANXA4, CSGALNACT1, C1orf116, MDFIC, SDC4, BSG, HSD17B11, OSBPL1A, ISG15, FZD5, OAS1, NET1, PRSS23,
YIPF3, RGL1, KCNN4, FDFT1, UGCG, THBS2, ACKR3, STAP2, H2AC6, ATP6V1D, SIK1, CSF2RB, DNAJB9, IRF7, TMEM140, BANK1, CHRDL1, MSMO1, ORAI3, INSIG1, GPX1, CDKN1B, TFF1, MVP, BST2,
FABP4, YPEL5, TFPI, LAMC2, IDI1, RBKS, GULP1, GREM1, RNF128, TNFSF10, LDLR, SQSTM1, GPNMB, TM7SF2, ST3GAL5, DEPP1, CCN2, LEPR, TM4SF1, CBLB, MAFF, IRS2, LPAR6, SAT1, SERINC3,
S100P, CDKN1A, HBP1, COMP, ITGAV, MLPH, AMOTL2, PTGS2, IFIT1, SLC1A1, TIPARP, IL6, SLC25A6, CCNG2, VCAM1

Down-regulated or lower (85):
- ANP32E (acidic nuclear phosphoprotein 32 family member E)
- ATAD2 (ATPase family AAA domain containing 2)
- BCLAF1 (BCL2 associated transcription factor 1)
- BEX1 (brain expressed X-linked 1)
- BNIP3 (BCL2 interacting protein 3)
- CA12 (carbonic anhydrase 12)
- CA2 (carbonic anhydrase 2)
- CALB1 (calbindin 1)
- CAST (calpastatin)
- CCNA2 (cyclin A2)
- CDC25A (cell division cycle 25A)
- CDC45 (cell division cycle 45)
- CDC6 (cell division cycle 6)
- CENPU (centromere protein U)
- DBF4 (DBF4-CDC7 kinase regulatory subunit)
- DHFR (dihydrofolate reductase)
- DTL (denticleless E3 ubiquitin protein ligase adapter)
- EIF4E (eukaryotic translation initiation factor 4E)
- EMX2 (empty spiracles homeobox 2)
- ENO1 (enolase 1)
- EPB41L2 (erythrocyte membrane protein band 4.1 like 2)
- EREG (epiregulin)
- EXO1 (exonuclease 1)
- FCN1 (ficolin 1)
- FEN1 (flap structure-specific endonuclease 1)
- GINS1 (GINS complex subunit 1)
- GINS2 (GINS complex subunit 2)
- GINS3 (GINS complex subunit 3)
- GPI (glucose-6-phosphate isomerase)
- GPM6A (glycoprotein M6A)
- GSTM3 (glutathione S-transferase mu 3)
- HNRNPAB (heterogeneous nuclear ribonucleoprotein A/B)
- HSPA14 (heat shock protein family A (Hsp70) member 14)
- IDH2 (isocitrate dehydrogenase (NADP(+)) 2)
- IGFBP2 (insulin like growth factor binding protein 2)
- IGKC (immunoglobulin kappa constant)
- IL13RA2 (interleukin 13 receptor subunit alpha 2)
- KLF4 (KLF transcription factor 4)
- LMNB1 (lamin B1)
- LMNB2 (lamin B2)
- MATN2 (matrilin 2)
- MCM10 (minichromosome maintenance 10 replication initiation factor)
- MCM3 (minichromosome maintenance complex component 3)
- MCM4 (minichromosome maintenance complex component 4)
- MCM5 (minichromosome maintenance complex component 5)
- MCM7 (minichromosome maintenance complex component 7)
- MELK (maternal embryonic leucine zipper kinase)
- MLLT11 (MLLT11 transcription factor 7 cofactor)
- MYBL2 (MYB proto-oncogene like 2)
- NCAPH (non-SMC condensin I complex subunit H)
- NRGN (neurogranin)
- ORC6 (origin recognition complex subunit 6)
- PALLD (palladin, cytoskeletal associated protein)
- PARP2 (poly(ADP-ribose) polymerase 2)
- PBK (PDZ binding kinase)
- PBX3 (PBX homeobox 3)
- PCSK1 (proprotein convertase subtilisin/kexin type 1)
- PFN2 (profilin 2)
- PI3 (peptidase inhibitor 3)
- PLOD2 (procollagen-lysine,2-oxoglutarate 5-dioxygenase 2)
- PRC1 (protein regulator of cytokinesis 1)
- PRKCA (protein kinase C alpha)
- PRKCB (protein kinase C beta)
- PTN (pleiotrophin)
- RAD51 (RAD51 recombinase)
- RBP1 (retinol binding protein 1)
- RFC2 (replication factor C subunit 2)
- RFC3 (replication factor C subunit 3)
- RPP38 (ribonuclease P/MRP subunit p38)
- RRM2 (ribonucleotide reductase regulatory subunit M2)
- S100A7 (S100 calcium binding protein A7)
- S100A9 (S100 calcium binding protein A9)
- SHCBP1 (SHC binding and spindle associated 1)
- SKP2 (S-phase kinase associated protein 2)
- SMC2 (structural maintenance of chromosomes 2)
- SNAP25 (synaptosome associated protein 25)
- SPC25 (SPC25 component of NDC80 kinetochore complex)
- SPON1 (spondin 1)
- SUV39H1 (SUV39H1 histone lysine methyltransferase)
- TFAP2B (transcription factor AP-2 beta)
- TFDP1 (transcription factor Dp-1)
- TK1 (thymidine kinase 1)
- TYMS (thymidylate synthetase)
- UCHL1 (ubiquitin C-terminal hydrolase L1)
- VRK1 (VRK serine/threonine kinase 1)
